# 28d TIO

Organism: Rattus norvegicus
Source: Enrichr library TG GATES 2020
Set type: genes differentially expressed in rat or human cells and tissues after a compound
Resource: https://toxico.nibiohn.go.jp/english/

Genes (307):
Ing2 Mrpl37 Snrnp48 LOC102549521 Cdh11 Gpam Atxn7l1 Dusp1 Kcnc4 Akr7a3 Wsb1 Fxyd1 C2cd2l Xrn1 Rsrp1 Pnisr Onecut2 Hamp Dhx36 Mylip Strbp Rsbn1 Kdm5c Extl1 E2f2
Acsm5 Raph1 Tsc22d1 Cish Hrk Dhx32 Cgn Coa5 Prm2 Rtp3 Gpatch2l Cox4i2 Adrb2 Usp12 Spmap2 Ckap4 Arsl Zfp451 Klf3 Per2 Mme Usp46 Tmem268 Eml4 Fam117b
Exo5 Zmym4 Klf12 Rap2b Fgf16 Igf2bp3 Mesd Sltm Traf3ip2 B3gnt2 Tram1 Spata19 Stard13 Col26a1 Ube2ql1 Rtn2 Ngdn Zfp90 LOC100912602 Adora2b Adipor2 Peli2 Pacs1 Slc2a5 LOC102550950
Zfpm1 Prrt4 Cyp8b1 Gpsm2 Spast Tent5c Vgll4 Dlg5 Klf2 Hsp90ab1-ps23 Nit1 LOC102553917 Resf1 Gnb1 Rnf114 Ssx2ip Fam91a1 Lrrc1 Dnajb14 Lmna Golph3l Ddx17 Keap1 Opalin Net1
Tsc22d3 Oplah Hcn4 Mab21l3 Aplp1 P2ry1 Phldb2 Nampt Pdk4 Kat2b Runx3 Inmt Zswim6 Atg10 Lox Ca11 Traf3 Crem Anapc2 LOC102555078 Slc34a2 Lrrc27 Rnf39 Rbm39 Rgs3
Cdk5r2 Ccnd1 Shb Ppp1r3d Lama1 LOC102555400 Gtf3c2 Tsku Ddx50 Sox13 Ccnl2 Trem2 Dapk1 Tnpo1 Pik3r1 Acvr1c Rbm5 Sobp Oaf Rpia Zftraf1 Prtg Lig4 Slc3a1 Sema3g
Zfp354a Corin Mturn Rap2c Sdr39u1 Cry2 Klhl15 Pfkfb3 Fdxacb1 Fsd1l Rora Slfn3 Fam204a Slc6a5 Micu3 Zfp420 Zfp704 Ablim3 Slc6a6 Ier3 Onecut1 Jun Cpd Rnf112 Dmxl1
Tab3 Tet3 Dnajb9 Dpm1 Crb3 Bmp4 Pf4 Hus1 Zfp697 Bhlhe40 Ripk4 Akap8l Vps37b Cdkn2aip Hnrnpu Atxn7 Rreb1 Ccdc85c Pcf11 Wbp4 Hyal3 Icam5 Rbfox3 Tnrc6b Homer1
Arrdc2 Slc25a48 Epcam Hhex Ccdc66 Pitx3 Phtf1 Rundc3a LOC100912093 Ptprj Mpzl2 Zfp68 Hycc2 Cep76 Tsc22d2 Nedd9 Mical2 Stac3 Gorab Glcci1 LOC100910558 Rhof Kank2 Dyrk2 St6galnac3
IGHM Irx1 Kmt2e Zfp292 Lig1 Cachd1 Rprm Mpped1 Prkce Parn Casq2 Sema6a Pou2f1 Gramd4 Prkci LOC100362109 LOC100912151 Skil Ccdc177 Frat2 Nfat5 Nenf Qrich2 Kcnk2 Cisd2
Foxa2 Ripk2 LOC100912031 Rnpc3 ZFHX2OS Zfp654 Bcar3 Tbc1d9 Zfp207 Rarb Cep120 Klf13 Naa15 Sec14l2 R3hdm2 Cxcl12 Mtss1 Pigo C10h17orf58 Csnk1g3 Nectin4 Ier5 Slc39a10 Nrip1 Prr12
Nfkbiz Csf2 Atp7b Ammecr1l LOC100912041 Zfp324 Pfkfb1 Lpin1 Znrf3 RT1-Ba Plxnb1 Hsf2 Rasgrf1 Fam3d Herpud1 Mfsd2a Rapgef4 Nfil3 Zmym5 Luc7l3 Grm1 Edem1 Foxa3 Ubqln2 Slc45a1
Fa2h Cpt1a Arsb Il6r Prm3 Pabpn1 Cryz
